Experiment: SOX2 DEFICIENCY HUMAN GSE42937 CREEDSID GENE 347 UP
Species: Homo sapiens
Database: ChEA3 benchmark signatures
Content: genes that go up after a single transcription factor is knocked out, knocked down or overexpressed (GEO study)

Genes (322):
ZNF141 DPH3 UHMK1 TXLNGY SERPINB8 NUAK2 TAS2R19 ZNF569 ACTR3C FGF13 ZNF443 RCHY1 NHLRC2 TAS2R5 RALGPS2 S100A7 ELAVL3 ADAM21 CREB1 FNDC3A TMOD3 IER3 CAPRIN2 FOS NR4A2
MICA ARL5B CEP135 CDKN1A CD68 CLEC4D MORC3 XRN1 MIR184 MMS22L PDCD4 ETNK1 GPX8 ZNF37BP LCOR PFKFB2 KIAA0040 ESPNP RRM2B G2E3 ZNF487 SNAI1 WWTR1 GRIN3A ABCA11P
VTCN1 NEMP1 TRIM61 DDIT4 MFAP3 SAR1B POPDC3 PLS1 ADGRF3 LRRC58 HEATR5A HES1 TAS2R13 ZNF429 OR1J4 ID1 GRN CFAP144P1 DNAH14 FGF21 MOSPD2 EOGT CBX5 NKTR TAS2R4
ZNF33A LMBRD2 HSP90AA2P LINC00597 CSTF3 FAM111B WDR35 STAG2 SCAF11 S100B SOX14 GUCY1A2 CST1 SCAMP1 BMPR2 ZFP14 SMIM14 SERPINB1 RAB43 GTF2A1 IFIT2 TAS2R46 SIGLEC16 NRL PAGE2
LIN54 KLHL28 RAPGEF6 BLOC1S6 KCNIP4 FSD1L MYT1 LPGAT1 FAM151B DYNAP OR5W2 CHM SEC24D YES1 BRCC3 ZNF197 THAP2 UFM1 UBLCP1 VAMP7 CYP2B7P RNU1-28P STARD4 PGAP1 SOCS4
LATS1 S100A4 VEGFD SNORD116-24 UTP23 TMF1 LCE2C MT1X DGKH PDZK1 APOE OR5T2 MOB1B HYCC2 CES1P1 GCNT4 HSFY2 FKTN RABL3 BROX CRYGS DPY19L2P1 ATP10B TMEM209 ZFX
BCORP1 DOC2B ZFP69B CYP8B1 MIR3074 MIR24-2 MET PPAT ZNF676 ESCO2 FBXO3 SLC7A11 CHURC1 PFKFB4 PANK3 NSRP1 SBNO1 OR51L1 ITGA2 TOB2 ZNF37A KLHL24 LYZL2 OR2D3 ZNF221
TAS2R10 PIK3C2A SMAD5 DCAF4L1 SLC38A2 CALD1 LPP HMOX1 GLUL USP53 MIR30E DDIAS AGR2 GUCA1C UBE2T FAM91A1 MINDY2 SPRR2A CKS2 LRCH2 VPS13C ZNF519 RPGRIP1L KRTAP19-3 EEIG2
OPA1 SYT11 TAS2R50 SEPTIN11 LIN7C MICB SERHL HSD3BP4 SREK1 UPF2 ROCK2 RNU5A-1 SP4 LMLN AKAP11 KRT36 DDIT3 LINC00537 KIF11 OR4F29 ZNF780B CCPG1 TUBE1 OR1N1 SNORD3D
KLRA1P TM6SF1 RNF141 THAP6 RPS6KB1 MT2A CEP170P1 LDHAL6A ASCC3 TEX9 TRMT13 MIGA1 RHOF PTAR1 MTX3 BTK LNPEP SLC30A7 BAZ2B GDF15 ACAP2 ZNF615 TSSK2 ZNF280C SFT2D2
TMOD2 HSDL2 ARHGAP31 TCAF1 ZNF33B PIKFYVE MYSM1 TAF2 DMAC2 RPE65 NCOA7 MYBL1 SIAE LGALS1 IFNAR1 CRABP2 FAM81B ZNF805 ZNF75D B3GAT3 RO60 IFITM3 CFAP44 ZNF271P MRPL2
SKIL GXYLT1 OVCH1 NCAPH2 CLIC4 TAS2R31 RASA4 ZRSR2P1 ASF1A BIN3-IT1 GAS2L3 CCP110 TGM2 N4BP2 CEP97 ATF7IP2 SLC43A2 NPY4R GRPEL2 NF1 OR2T8 TBC1D32 CHRNA4 USF3 THUMPD3-AS1
NFAT5 OR2T10 LYRM9 UBXN7 PLIN3 ZNF10 ATP6V1C1 SNORD13P1 CPEB4 HSPA1B ZSCAN5B SNRPD2P2 FCGR2A TTLL7 ZNF483 GSKIP ZMAT3 SNORD116-20 ZNF451 TBL1XR1 STEAP1 NBR1
